Organism: Homo sapiens
Source: Enrichr library LINCS L1000 Chem Pert
Set type: genes differentially expressed after treatment with a drug or compound
Resource: https://clue.io/

Up-regulated or higher (92):
- ACAA2 (acetyl-CoA acyltransferase 2)
- ADGRB1 (adhesion G protein-coupled receptor B1)
- ADRA1A (adrenoceptor alpha 1A)
- ADRA2C (adrenoceptor alpha 2C)
- AKR1B1 (aldo-keto reductase family 1 member B)
- ANXA11 (annexin A11)
- AP2S1 (adaptor related protein complex 2 subunit sigma 1)
- AP3S2 (adaptor related protein complex 3 subunit sigma 2)
- APLNR (apelin receptor)
- APLP1 (amyloid beta precursor like protein 1)
- APOE (apolipoprotein E)
- ARHGAP28 (Rho GTPase activating protein 28)
- ARL4A (ARF like GTPase 4A)
- ARSD (arylsulfatase D)
- AURKA (aurora kinase A)
- B4GALT7 (beta-1,4-galactosyltransferase 7)
- BAHD1 (bromo adjacent homology domain containing 1)
- BAX (BCL2 associated X, apoptosis regulator)
- BTD (biotinidase)
- BTF3P11 (basic transcription factor 3 pseudogene 11)
- C11orf71 (chromosome 11 open reading frame 71)
- C1orf116 (chromosome 1 open reading frame 116)
- CACNG5 (calcium voltage-gated channel auxiliary subunit gamma 5)
- CASP1 (caspase 1)
- CASP5 (caspase 5)
- CAT (catalase)
- CCND2 (cyclin D2)
- CDC27 (cell division cycle 27)
- CDC42BPA (CDC42 binding protein kinase alpha)
- CENPS (centromere protein S)
- CEP104 (centrosomal protein 104)
- CHD8 (chromodomain helicase DNA binding protein 8)
- CHMP4A (charged multivesicular body protein 4A)
- COPZ2 (coat protein complex I subunit zeta 2)
- CRX (cone-rod homeobox)
- CTBP2 (C-terminal binding protein 2)
- CTNNA3 (catenin alpha 3)
- CUL4B (cullin 4B)
- CYLD (CYLD lysine 63 deubiquitinase)
- CYP4A11 (cytochrome P450 family 4 subfamily A member 11)
- DCAF11 (DDB1 and CUL4 associated factor 11)
- DCTN5 (dynactin subunit 5)
- DDB2 (damage specific DNA binding protein 2)
- DDX28 (DEAD-box helicase 28)
- DNAJB4 (DnaJ heat shock protein family (Hsp40) member B4)
- DYSF (dysferlin)
- EBF2 (EBF transcription factor 2)
- EI24 (EI24 autophagy associated transmembrane protein)
- ELAVL2 (ELAV like RNA binding protein 2)
- ELF5 (E74 like ETS transcription factor 5)
- ENC1 (ectodermal-neural cortex 1)
- EZH2 (enhancer of zeste 2 polycomb repressive complex 2 subunit)
- FAM174C (family with sequence similarity 174 member C)
- FOXC2 (forkhead box C2)
- FOXO1 (forkhead box O1)
- FRY (FRY microtubule binding protein)
- FRZB (frizzled related protein)
- GNL3L (G protein nucleolar 3 like)
- GPR65 (G protein-coupled receptor 65)
- GRM2 (glutamate metabotropic receptor 2)
- H2BC4 (H2B clustered histone 4)
- HNRNPAB (heterogeneous nuclear ribonucleoprotein A/B)
- HOMER2 (homer scaffold protein 2)
- HUS1 (HUS1 checkpoint clamp component)
- IL16 (interleukin 16)
- JPT2 (Jupiter microtubule associated homolog 2)
- KIF18B (kinesin family member 18B)
- KLF3-AS1 (KLF3 antisense RNA 1)
- KLHL9 (kelch like family member 9)
- MLEC (malectin)
- MTERF3 (mitochondrial transcription termination factor 3)
- NRXN2 (neurexin 2)
- ODR4 (odr-4 GPCR localization factor homolog)
- P4HA2 (prolyl 4-hydroxylase subunit alpha 2)
- PAGR1 (PAXIP1 associated glutamate rich protein 1)
- PGRMC1 (progesterone receptor membrane component 1)
- PRCP (prolylcarboxypeptidase)
- PRDM5 (PR/SET domain 5)
- PRPF18 (pre-mRNA processing factor 18)
- PTK2B (protein tyrosine kinase 2 beta)
- RAD50 (RAD50 double strand break repair protein)
- SLC27A3 (solute carrier family 27 member 3)
- SMNDC1 (survival motor neuron domain containing 1)
- STXBP1 (syntaxin binding protein 1)
- SZRD1 (SUZ RNA binding domain containing 1)
- TAF1A (TATA-box binding protein associated factor, RNA polymerase I subunit A)
- TCERG1 (transcription elongation regulator 1)
- TFCP2 (transcription factor CP2)
- UBE2C (ubiquitin conjugating enzyme E2 C)
- UBQLN2 (ubiquilin 2)
- ZNF821 (zinc finger protein 821)
- ZNF83 (zinc finger protein 83)

Down-regulated or lower (105):
- ADCY2 (adenylate cyclase 2)
- AICDA (activation induced cytidine deaminase)
- AKR1C1 (aldo-keto reductase family 1 member C1)
- AKTIP (AKT interacting protein)
- ALDH3B1 (aldehyde dehydrogenase 3 family member B1)
- ANAPC5 (anaphase promoting complex subunit 5)
- ANK2 (ankyrin 2)
- ANKRD12 (ankyrin repeat domain 12)
- APPBP2 (amyloid beta precursor protein binding protein 2)
- AQP4 (aquaporin 4)
- ARHGAP33 (Rho GTPase activating protein 33)
- ARID1A (AT-rich interaction domain 1A)
- ASF1B (anti-silencing function 1B histone chaperone)
- ATN1 (atrophin 1)
- ATP2A3 (ATPase sarcoplasmic/endoplasmic reticulum Ca2+ transporting 3)
- ATXN7L1 (ataxin 7 like 1)
- B3GALT1 (beta-1,3-galactosyltransferase 1)
- BNC2 (basonuclin zinc finger protein 2)
- CALCRL (calcitonin receptor like receptor)
- CALM1 (calmodulin 1)
- CAPRIN1 (cell cycle associated protein 1)
- CD164 (CD164 molecule)
- CD27 (CD27 molecule)
- CD81 (CD81 molecule)
- CDC14B (cell division cycle 14B)
- CENPM (centromere protein M)
- CEP97 (centrosomal protein 97)
- CES3 (carboxylesterase 3)
- CGREF1 (cell growth regulator with EF-hand domain 1)
- CHD3 (chromodomain helicase DNA binding protein 3)
- CHIC2 (cysteine rich hydrophobic domain 2)
- CLEC7A (C-type lectin domain containing 7A)
- CLIC4 (CLIC family member 4)
- CNOT2 (CCR4-NOT transcription complex subunit 2)
- CNPY2 (canopy FGF signaling regulator 2)
- CPS1 (carbamoyl-phosphate synthase 1)
- CRB1 (crumbs cell polarity complex component 1)
- CROCCP3 (CROCC pseudogene 3)
- CSGALNACT2 (chondroitin sulfate N-acetylgalactosaminyltransferase 2)
- CTDSP1 (CTD small phosphatase 1)
- CTRB2 (chymotrypsinogen B2)
- CYP1A1 (cytochrome P450 family 1 subfamily A member 1)
- DCK (deoxycytidine kinase)
- DENR (density regulated re-initiation and release factor)
- DLD (dihydrolipoamide dehydrogenase)
- DUSP3 (dual specificity phosphatase 3)
- DYNC2LI1 (dynein cytoplasmic 2 light intermediate chain 1)
- EBP (EBP cholestenol delta-isomerase)
- EID1 (EP300 interacting inhibitor of differentiation 1)
- EIF5A (eukaryotic translation initiation factor 5A)
- ENPP1 (ectonucleotide pyrophosphatase/phosphodiesterase 1)
- EP300 (EP300 lysine acetyltransferase)
- EPB41L1 (erythrocyte membrane protein band 4.1 like 1)
- ERGIC3 (ERGIC and golgi 3)
- EYA2 (EYA transcriptional coactivator and phosphatase 2)
- FBXW10B (F-box and WD repeat domain containing 10B)
- FKBP1A (FKBP prolyl isomerase 1A)
- FMO2 (flavin containing dimethylaniline monoxygenase 2)
- FOXO3 (forkhead box O3)
- GART (phosphoribosylglycinamide formyltransferase, phosphoribosylglycinamide synthetase, phosphoribosylaminoimidazole synthetase)
- GINS2 (GINS complex subunit 2)
- GPATCH8 (G-patch domain containing 8)
- GPLD1 (glycosylphosphatidylinositol specific phospholipase D1)
- GYG2 (glycogenin 2)
- HAX1 (HCLS1 associated protein X-1)
- HBB (hemoglobin subunit beta)
- HFE (homeostatic iron regulator)
- HLA-DRA (major histocompatibility complex, class II, DR alpha)
- HSPH1 (heat shock protein family H (Hsp110) member 1)
- IL17RC (interleukin 17 receptor C)
- IL22RA1 (interleukin 22 receptor subunit alpha 1)
- KCND3 (potassium voltage-gated channel subfamily D member 3)
- KCNN2 (potassium calcium-activated channel subfamily N member 2)
- LILRA6 (leukocyte immunoglobulin like receptor A6)
- LSR (lipolysis stimulated lipoprotein receptor)
- MAN2B1 (mannosidase alpha class 2B member 1)
- MELK (maternal embryonic leucine zipper kinase)
- METTL4 (methyltransferase 4, N6-adenosine)
- MYL9 (myosin light chain 9)
- NDUFS3 (NADH:ubiquinone oxidoreductase core subunit S3)
- NFIL3 (nuclear factor, interleukin 3 regulated)
- NOC2L (NOC2 like nucleolar associated transcriptional repressor)
- NPRL3 (NPR3 like, GATOR1 complex subunit)
- PEBP1 (phosphatidylethanolamine binding protein 1)
- PHC1 (polyhomeotic homolog 1)
- POU4F3 (POU class 4 homeobox 3)
- PPIA (peptidylprolyl isomerase A)
- PRKCI (protein kinase C iota)
- PUF60 (poly(U) binding splicing factor 60)
- RAB11FIP2 (RAB11 family interacting protein 2)
- RADX (RPA1 related single stranded DNA binding protein, X-linked)
- RPAP1 (RNA polymerase II associated protein 1)
- RPL23AP7 (ribosomal protein L23a pseudogene 7)
- RRN3 (RNA polymerase I transcription factor RRN3)
- RUVBL1 (RuvB like AAA ATPase 1)
- SPRING1 (SREBF pathway regulator in golgi 1)
- TDRD3 (tudor domain containing 3)
- TM9SF3 (transmembrane 9 superfamily member 3)
- TMEM230 (transmembrane protein 230)
- TMEM97 (transmembrane protein 97)
- TWF2 (twinfilin actin binding protein 2)
- WASF3 (WASP family member 3)
- ZNF132 (zinc finger protein 132)
- ZNF451 (zinc finger protein 451)
- ZNF586 (zinc finger protein 586)

Set: CPC007 A375 24H-ncgc00183255-01-10.0
